Organism: Homo sapiens
Source: Harmonizome dataset LINCS L1000 CMAP Chemical Perturbation Consensus Signatures
Set type: small molecule perturbation
Association: gene-small molecule associations by differential expression of gene following small molecule perturbation
Measurement: gene expression by L1000 assay

Increased expression (204):
MID1, ANGPTL2, THSD7A, EPB41L3, SPSB1, CEP112, PPP1R11, PTCH1, CDH5, KHDRBS3, CDK19, RCBTB2, PELI2, MOCS1, TCF7, TBX3, TNFSF10, ADGRG1, TLE1, WDR45, SPON2, LPP, TNMD, OCEL1, GARRE1,
NFIB, TRIOBP, SOWAHC, LPAR6, MAGEA1, SPSB3, DNAJB2, DENND5B, LIMS1, JADE3, KIF16B, PRR5, CYB5R2, NDRG4, MTUS1, ABHD2, INPP5K, SPATA6, PACSIN2, ZFHX3, CHST7, FAM13A, CTNNA2, GID4, ERC2,
SEMA3G, GDPD5, PLEKHA5, TRIM9, GOLPH3, KIAA0319L, ARHGEF3, TACC2, CUTA, BCL3, PIK3IP1, LITAF, EDNRB, ITSN2, KCNK12, TRADD, CDC42BPB, PPFIBP2, FOXN3, MKNK2, PCSK5, RHOB, ICAM1, TNIP2, ECHDC2,
ZMIZ1, F2R, MAP4K4, FLT1, MCAM, TTC28, DUSP5, TMEM53, GAREM1, IER2, PIM1, KLF7, TIAM1, CRYBG3, TTC17, TRIM62, IVD, SRGAP3, GNA11, CD3E, SLC26A2, BTG1, NAA60, RCAN3, RAMP3,
SAP30L, PNPLA3, CTSF, RIPK1, SUPT3H, MMP12, BSDC1, TIE1, ABLIM3, IZUMO4, CYP26B1, ITGA9, ACE, SOX18, ECE1, CSNK1E, CISH, SUOX, SPOCK1, CRISPLD2, ZEB1, ZNF586, SERPINB9, MNT, MAB21L1,
ARID4B, CNTLN, CLOCK, SLC47A1, ABLIM1, SEZ6L, KDR, PI4K2A, MACF1, PPARD, CD247, NME3, LEF1, RUNX1T1, COG7, LAMC3, P2RX4, TMEM140, ZW10, GULP1, MATN2, DSTYK, CLDN5, PIK3R3, TBC1D15,
FBN2, ZSCAN18, CTNS, GALNT6, LMBR1L, TMEM176B, ZZEF1, MAFF, PAX6, FAM193A, SLC38A7, ITIH5, PLA2G6, STS, KLF12, PDE3B, SLC25A13, GRK5, NCALD, TCF25, TAPBP, GOLGB1, PLCB4, UPP1, MAPK13,
BRD2, MAGEA11, CARD10, FBLN2, SEPTIN10, PSMC5, HEPH, TTLL7, ABHD6, ETV1, RXYLT1, CCSER2, GALNT2, PPT2, FZD10, JUND, RPS6KA1, DEFB4A, PBXIP1, NEFH, ARHGEF40, RNF5, POU2F1, FBLN5, EPHX1,
APOLD1, CDIPT, PRKCA, DDAH2

Decreased expression (232):
BECN1, PRUNE1, NUP133, USP39, POP4, LPAR2, TEX30, FAU, MTREX, MYB, PSMA7, TRAK2, ADRB3, NDUFS1, LMO7, RAB27A, MLH1, CCT4, RRAGA, NDUFV2, RAF1, PSMB4, ARPC5, PFDN2, POP1,
NAA50, C11orf21, SYPL1, EED, TTC4, HSPA14, SS18L2, PCID2, PIK3R5, NEDD8, TIMM50, CDC25A, DPM1, EFHC2, IPO5, DECR1, CDC123, BCL11A, MRPL11, TCL1A, SLC15A2, KDELR2, DYNLT1, ETFA, CLDN8,
VEGFC, PHKB, DRD1, CDT1, LSM3, SLC26A4, SERBP1, ILF2, UBE2V2, SMC4, GALNT3, ESRP2, TMEM47, TSPAN32, PPP3CB, SP100, PPIH, EREG, PSMD6, LTBP1, CCT3, PSMA1, ATP13A3, MCM10, SDHB,
PRKY, N4BP2L2, CAPN1, MTNR1A, SELL, MCM4, INE1, PSTPIP2, ZDHHC13, PDE1B, FIRRM, HTR1F, SRF, EIF1AY, HAX1, RWDD2B, VRK1, ATP2C1, POLR3K, PSMD4, PARD6B, ANKRD27, GINS1, HSPB7, WDR41,
SIM2, DLGAP1, HMGN1, P2RY10, BSPRY, NIT1, DDX3Y, TIMM22, USP9Y, PDS5B, RRM1, CSTA, UCP1, IFNA10, RCN2, RIDA, BST1, PAFAH1B2, WTAP, EPHB6, RPS19, AARSD1, S100A4, EIF4A3, NLRP3,
RYK, FAM30A, ARFIP2, COA1, PPP1R3A, FGF7, BMP7, STYK1, FAM20B, EPYC, MAGOH, ITGB3BP, INPP5A, LARP7, IRAG2, SMG8, IFNB1, NGDN, CYB5R4, TAGLN3, ZFY, ABI3BP, NDC1, HBS1L, GABPB1,
CDC6, EXOSC8, MACROH2A1, MYL12A, BICDL1, MRPL35, AREG, LOX, NEIL3, AK5, DGKB, NUCB2, CHMP2B, TCF21, PKMYT1, TRIM25, RNF114, SMARCD3, LRRC40, HEATR6, LRRC42, ENPP1, TMEM156, USP1, SNRNP25,
ANAPC1, STK17B, CARS2, RAD52, CA2, KIF25, GUCY2D, SLIRP, UTY, TOX4, CCL15, GATM, FBXL2, P2RY2, TIPRL, MUC6, RPSA, INTS8, ASH2L, DLGAP2, POLR2G, ANKRD46, XRCC3, HMBS, TWSG1,
RECQL4, RANBP1, ALG6, ACTR2, UCHL3, TSPAN3, SERPINB2, SERPINI2, OSM, PSMB5, SLC35A1, SIDT1, NENF, PPP1R14B, EHF, HMGXB4, LILRA4, PSMA4, NTF3, PTPN22, ENC1, NPTN, WT1, PSRC1, EDF1,
MYNN, DCK, CUL4A, ZNF106, ESRP1, ANKRD1, PSMC6

Set: BRD-K78623319
